# LJP007 A549 24H-dasatinib-3.33

Organism: Homo sapiens
Source: Enrichr library LINCS L1000 Chem Pert
Set type: genes differentially expressed after treatment with a drug or compound
Resource: https://clue.io/

Up-regulated or higher (16):
- ABAT (4-aminobutyrate aminotransferase)
- APOD (apolipoprotein D)
- CFI (complement factor I)
- CYP1B1 (cytochrome P450 family 1 subfamily B member 1)
- DEPTOR (DEP domain containing MTOR interacting protein)
- EPHX1 (epoxide hydrolase 1)
- GPNMB (glycoprotein nmb)
- RAP1GAP (RAP1 GTPase activating protein)
- RNASE4 (ribonuclease A family member 4)
- SCGB2A2 (secretoglobin family 2A member 2)
- SCPEP1 (serine carboxypeptidase 1)
- SELENBP1 (selenium binding protein 1)
- SYBU (syntabulin)
- TFF1 (trefoil factor 1)
- TSPAN13 (tetraspanin 13)
- UGT2B28 (UDP glucuronosyltransferase family 2 member B28)

Down-regulated or lower (9):
CCN1, ID2, IER3, S100A2, TCEAL9, FOSL1, PLAUR, ZIC1, COL5A1
